Set: Signature Monoallelic Mammalian Types GSE67379 1
Species: Mus musculus
Database: Enrichr library RNAseq Automatic GEO Signatures Mouse
Study: GSE67379
Set type: genes differentially expressed between conditions of a GEO RNA-seq study

Up-regulated or higher (250):
AB124611 Abcg1 Abi3 Abl1 AC132444.1 Acap1 Acss1 Adcy10 Adgrf1 Adgrg1 Adgrg3 Agap2 AI467606 Aim2 Alk Ankrd63 Arhgap15 Arhgap25 Arhgap30 Arhgap4 Arhgap45 Arhgap9 Arhgef1 Atp13a2 Atp2a3
Atp8a1 Avpr2 B3gnt7 B3gnt8 BC035044 Bcl11a Blnk Btk Carmil2 Ccdc88b Ccdc88c Cd19 Cd37 Cd52 Cd69 Cd72 Cd79a Cd79b Cd93 Cecr2 Celsr1 Chchd10 Chd7 Chst3 Clec2i
Cmtm7 Coro1a Coro2a Coro7 Cplx2 Ctsc Ctse Cybb Cyfip2 Cyp4f18 Cysltr1 Cytip Dennd11 Dennd1c Dgkd Hrh2 Dock10 Dock2 Dpp4 Dusp2 Dusp6 Fam78a Fcho1 Fcrl1 Fermt3
Fgd2 Fgf13 Fmnl1 Gbp5 Gbp7 Gfi1b Gimap1 Gimap4 Gimap5 Gimap6 Gimap8 Gimap9 Gm10175 Gm10177 Gm10221 Gm10384 Gm11427 Gm12254 Gm13835 Gm28439 Gm4332 Gm6649 Gm8203 Gmfg Gna15
Gnb4 Gngt2 Gpr174 Gpsm3 Grap Grk2 Gvin3 Gvin4 H2-Ob Hcls1 Hoxb6 Hsh2d Ifi203 Ighd Ighm Ighv1-77 Igll1 Igsf5 Ikzf1 Il10ra Il12a Il16 Il17ra Il21r Il2rg
Impdh1 Inpp5d Irag2 Irf4 Irf8 Itga4 Itgb2l Jakmip1 Kcna3 Kcnab2 Kcnq5 Klhl6 Ky Lgals9 Lyl1 Map4k1 Mcoln2 Mfng Mfsd6 Muc13 Myb Myl10 Myo1g Napsa Nbeal2
Ncf2 Nckap1l Nlrp1a Nlrp1b Nrros Nup210 Osm P2ry10 Pax5 Pde1b Pde2a Pde3b Pik3c2b Pik3cd Pik3cg Pik3r6 Pim1 Plac8 Plcb2 Plcg2 Plcl2 Pnp Pou2af1 Pou2f2 Ppp1r16b
Ppp3cc Ppp6r1 Psd4 Ptpn18 Ptpn22 Ptpn7 Ptprc Ptprcap Rasal1 Rasal3 Rasgrp2 Rassf5 Rcsd1 Rgs1 Rgs14 Rgs18 Rhoh Rpl15-ps3 Rpl28-ps1 Rpl31-ps8 Sacs Samsn1 Sash3 Scn4a Selplg
Sema4d Sla Septin1 Sft2d2 Sigirr Sinhcaf Sit1 Slain1 Slc16a6 Slco4a1 Slfn3 Snx20 Sp110 Sp140l2 Spata13 Spn Srgn Ssh2 St8sia4 Stap1 Stat4 Stk26 Susd1 Susd3 Syk
Tasl Tbc1d10c Tespa1 Tgfb1 Tifab Tlr9 Tmc8 Tmem156 Tmem229b Tnf Tnfrsf13b Traf3ip3 Treml2 Tspan13 Tspan32 Txnrd3 Uba7 Ucp2 Vav1 Vpreb1a Vpreb1b Vpreb3 Was Wdfy4 Zap70

Down-regulated or lower (250):
2310022B05Rik, Adamtsl5, Aebp1, Afap1, Afdn, Agap1, Ahnak2, Ak5, Akr1b8, Aldh1l2, Amotl2, Anks6, Ano6, Antxr1, Apcdd1, Arhgap24, Arhgef17, Arhgef25, Arid5b, Arl4c, Arsj, Asap1, Atn1, Atp11a, B3galnt1,
Bahcc1, Bcar1, Bgn, Bicc1, Bmp1, C1s1, Cacng7, Cald1, Casp12, Cavin1, Cavin3, Ccn1, Ccn4, Cd109, Cd276, Cd63, Cdh11, Cdh13, Cdh2, Cdon, Cdsn, Clip3, Col12a1, Col1a1, Col1a2,
Col3a1, Col4a1, Col5a1, Col5a2, Col6a1, Col6a2, Col6a3, Col8a2, Colec12, Cpe, Cpne8, Csf1, Cstb, Ctsf, Cul7, Cxcl12, Dag1, Dbn1, Ddr2, Dennd2b, Dlg3, Dlg5, Dnaja4, Dnm1, Dock5,
Dusp1, Ecm1, Efemp2, Efnb2, Emilin1, Enah, Eno2, Ext1, Eya4, Fam114a1, Fam149a, Farp1, Fblim1, Fer, Fermt2, Fgfr1, Fkbp10, Flnc, Flot2, Fnbp1l, Fosl1, Fosl2, Fscn1, Fstl1, Fzd7,
Gkap1, Gm9794, Gpc1, Gpx8, Grem1, Gxylt2, Hmga2, Hspb8, Hspg2, Ifit3, Igf1r, Igf2bp2, Igf2r, Igfbp3, Igsf10, Ikbip, Il1r1, Il1rl1, Irx5, Jag1, Kank2, Kdelr3, Klf5, Lama4, Laptm4a,
Laptm4b, LHFP, Lix1l, Lmna, Lmo7, Lox, Loxl1, Lrig3, Ltbp2, Ltbp3, Mab21l2, Map1b, Map4, Map6, Mapk8ip1, Mapre3, Marcks, Masp1, Matn2, Mpdz, Mras, Mrc2, Msantd3, Mtss2, Mxra7,
Myo1d, Nab2, Nav2, Ncam1, Nckap1, Nedd4, Neo1, Nfatc4, Nfib, Nfic, Nfix, Nkain1, Nptn, Nrg1, Nrn1, Obsl1, Ogn, Olfml3, Osmr, P3h4, Pbx1, Pcdh7, Pcolce, Pdgfra, Pdia5,
Pdlim7, Pdpn, Phldb2, Phospho1, Pkia, Plagl1, Ppp2r3a, Prkar2a, Prrx1, Prrx2, Prune2, Ptgfrn, Ptk7, Ptpdc1, Ptpn21, Ptprk, Ptx3, Pxdn, Pmp22, Tns1, Rarg, Rcn3, Rnd3, Rpl19-ps1, S100a11,
Samd4, Scara3, Scarf2, Sdc2, Sec61g, Sema3f, Septin5, Serpinb6a, Setbp1, Shisa4, Slc1a3, Slc39a13, Slc4a4, Slc5a3, Slc6a8, Slit3, Smo, Snta1, Sparc, Stard13, Steap2, Syde1, Tcaf1, Tcf7l1, Tex264,
Tgfb1i1, Timp2, Tmeff1, Tmem65, Tmem98, Tnc, Tpm1, Tram2, Ttc28, Ttll7, Tubb2a, Vasn, Vcam1, Vgll3, Vill, Wtip, Wwtr1, Yap1, Zbtb47, Zcchc14, Zfp334, Zfp503, Zfp521, Zfp827, Zfyve9
